Increased SARS-CoV-2 programmed ribosomal frameshifting (PRF) in HCT 116, Virus: SARS-CoV-2 (isolate USA-WA1/2020) 0.3 MOI
Homo sapiens, BioGRID ORCS

A genome-wide screen was carried out using dual fluorescent reporters of SARS-CoV-2 frameshifting to identify human host factors that regulate  programmed ribosomal frameshifting (PRF) of SARS-CoV-2 .|The top hits are host genes whose loss of function increased the efficiency of frameshifting, thereby representing negative regulators of SARS-CoV-2 PRF.

Cells: HCT 116 (Colorectal Cancer Cell Line)
Setup: Virus Exposure, 10 Days, Virus: SARS-CoV-2 (isolate USA-WA1/2020) 0.3 MOI
Phenotype: Viral programmed ribosomal frameshifting (PRF)
Library: Brunello (human) (CRISPRn, knockout, Cas9)
Format: Pool, phenotype screen
Genes scored: 19112
Analysis: MaGeCK
Hit criterion: Score.1 (Log2FC) > 0.0 AND Score.2 (p-Value) < 0.01
Study: Rehfeld F (2023), PMID 36753415

Hits (212):
NAA10, RACK1, NAA15, DPH1, EIF3C, DPH3, POLR3C, PRMT1, POLR3H, HYPK, EIF3CL, POLR3E, POLR3K, SDE2, POLR3B, HNRNPC, RPL28, CRCP, PROCA1, TP53RK, KCMF1, CRNKL1, HSPA5, ACTR5, SEMA4B,
DPH2, METAP2, MED27, FAM50A, ADSL, ABHD12B, UBR4, MMP3, RAD9B, RAB6C, PPIF, ROBO3, TPRKB, RSPO3, KRI1, FAM114A1, OR14A16, SSBP1, YRDC, EPB41L5, USP6NL, TYK2, HOXA3, PGRMC1, FGF10,
RAB1A, C3orf52, WEE1, NDUFS1, USP48, TRIP13, TBC1D22A, VRK3, SLC19A4P, KIF20B, BCL7A, VTI1A, DKC1, URI1, METTL14, HACD4, BTF3, RAB33A, EZH1, MAGEA11, CLPTM1L, HS3ST3B1, TUT1, MYEF2, OR1L1,
NEK3, ACO1, UBTD2, ROR1, LARP1, VSTM2B, TMEM229B, MAGEB18, GRAMD1B, EPCAM, TRIM59, MYLK4, USP44, CCND2, PTPRN2, VAMP7, ZMYND19, TNP2, CGA, ZNF107, PODXL, CD2BP2, DNASE1, NT5C3B, PARP1,
TMSB4X, OR7C1, NMNAT3, WAC, THYN1, ALPG, LSG1, BRSK1, CPA1, CFAP300, DNAAF3, THOC7, ADAMTS10, HLA-DQA1, NFE2, ELMO2, RGPD5, PSAP, RALYL, ADGRG7, PPP4C, PEX14, SRPK3, SLC4A8, KRTAP24-1,
XRN1, SHLD2, POTEF, KCTD19, RGS6, WDR72, UBE2D1, PLN, NIN, KRTAP6-2, PDXDC1, ZNF407, TRIML2, TRIM45, REEP5, ZNF654, NTN3, APTX, PCDHGC3, PPIL2, EIF3E, COQ6, FOXJ3, TACC2, EFNB1,
GRPEL1, LFNG, BRF1, UPF2, DLAT, ABLIM1, RAMP3, EXOC3L4, OR52M1, LRP1B, POLR3F, OTUD5, TAS2R20, EFCAB7, SLC27A6, TRPC3, LCK, OR2B6, SNIP1, CLYBL, RND3, SPMIP3, CSRP3, TBC1D21, OXSR1,
GNAQ, GTF3C1, PSMC6, CHD9, MIDEAS, AASDH, HAT1, FAM120A, RAX2, CD163, SFTA2, SRRD, DAO, MPZL3, TMC3, GADD45B, PTP4A2, RBM48, USP17L11, CNTFR, POPDC2, C2orf78, PPP1R1B, ID3, USP14,
AVPR1A, ORAI1, MMP12, SLC17A2, ZNF254, PLA2G2A, ZNF749, XKR7, ZNF280D, LINC03122, ALOX12B, ZC3H13
